# CPC006 HT115 6H-perhexiline maleate-10.0

Organism: Homo sapiens
Source: Enrichr library LINCS L1000 Chem Pert
Set type: genes differentially expressed after treatment with a drug or compound
Resource: https://clue.io/

Up-regulated or higher (216):
AASS, ABCA5, ABCA6, ACD, ACSBG1, ACTG1, ADAM11, ADAMTS7, ADCYAP1, ADH5, ADRA2B, AK2, AKR1B1, AKR1C1, AKT3, ALOX5AP, AMACR, AMDHD2, AMT, AMZ2, AP2S1, APBA1, APBB2, APEH, APOE,
AQP1, ARHGAP28, ARHGAP33, ARHGAP35, ARHGEF15, ARHGEF3, ARID5B, ASB4, ASIC2, ASMT, ASMTL, ASPA, ASRGL1, ATP11A, ATP1A1, ATP2B1, ATP2C1, ATP6V0E1, ATP6V1C1, ATP9A, ATXN10, ATXN2L, BAHCC1, BAP1, BCKDK,
BCL10, BCL2L14, BHLHE40, BNC2, BOP1, BRD3OS, BTBD2, C11orf71, C1orf35, CA12, CACNG4, CACNG5, CALU, CAPG, CARMIL1, CASP6, CCDC106, CCDC59, CCL18, CCL25, CCND1, CCR9, CD244, CD44, CD81,
CDC40, CDHR1, CDKN1C, CDKN2D, CELF3, CENPS, CEP76, CERS4, CFH, CHMP1B, CHRNA9, CLDN15, CLDN7, CLN3, CLN8, CLPX, CMKLR1, CNOT7, CNPY2, COL1A1, COPZ2, COQ8A, COX16, CPD, CPNE6,
CRCP, CTF1, CTNNAL1, CTTN, CYTH1, DCAF10, DCTD, DICER1, DLEC1, DLGAP4, DPM2, DPYSL3, DSG2, DUSP5, EDEM3, EHMT1, EI24, EIF1AX, EIF4E2, EMC7, EN1, ENDOU, EPOR, EPPK1, ERAP1,
ERLIN1, ESR1, ETV2, FAIM, FAM149B1, FAM153A, FBXL12, FDFT1, FOXC2, FPR2, FZD3, GABRB3, GFPT2, GHRHR, GJB3, GLP2R, GPR107, GPR22, GRAMD1B, GULP1, H4C4, HACL2, HCFC2, HDC, HEMK1,
HGF, HLF, HMGA2, HNF4G, HNRNPAB, HOMER2, HSD17B11, HSP90B1, INTS3, ITPR1, JPT2, KIF5C, LAMB4, LAP3, LOXL1, LOXL3, MAIP1, MNAT1, MVB12B, NABP1, NALF1, NCK2, NOS3, NOSIP, NOTCH1,
NPHP4, NRF1, OGFRL1, OR2B2, OXSR1, PAN2, PHKB, PKP3, PLCE1, POLD4, PPARG, PPCDC, PPIL2, PRCP, PRKAG2, PSMF1, PTK2B, RAC2, RAP1GAP, REEP5, REX1BD, RNMT, SH3BP5, SLC25A13, SLC27A3,
SORBS3, SPEN, STX1A, SYK, SYNGR3, TAOK1, TCERG1, TMCO1, TRIM13, TSPAN3, UBE2C, UBQLN2, VAV3, VWA7, XPNPEP2, ZWINT

Down-regulated or lower (54):
- ACTL7A (actin like 7A)
- CD14 (CD14 molecule)
- CLEC1B (C-type lectin domain family 1 member B)
- ZSCAN16 (zinc finger and SCAN domain containing 16)
- MAPKAPK2 (MAPK activated protein kinase 2)
- NUS1P3 (NUS1 pseudogene 3)
- PPIB (peptidylprolyl isomerase B)
- ATP5MJ (ATP synthase membrane subunit j)
- ITPKC (inositol-trisphosphate 3-kinase C)
- BMAL1 (basic helix-loop-helix ARNT like 1)
- INTS9 (integrator complex subunit 9)
- DEPP1 (DEPP autophagy regulator 1)
- ECE2 (endothelin converting enzyme 2)
- DNAJC4 (DnaJ heat shock protein family (Hsp40) member C4)
- PTPN13 (protein tyrosine phosphatase non-receptor type 13)
- NGRN (neugrin, neurite outgrowth associated)
- LMF2 (lipase maturation factor 2)
- CHD3 (chromodomain helicase DNA binding protein 3)
- PSMD13 (proteasome 26S subunit, non-ATPase 13)
- HMGN5 (high mobility group nucleosome binding domain 5)
- ALDOB (aldolase, fructose-bisphosphate B)
- AGGF1 (angiogenic factor with G-patch and FHA domains 1)
- CDKL3 (cyclin dependent kinase like 3)
- DSP (desmoplakin)
- CES2 (carboxylesterase 2)
- BIRC5 (baculoviral IAP repeat containing 5)
- PDE4DIP (phosphodiesterase 4D interacting protein)
- EIF3M (eukaryotic translation initiation factor 3 subunit M)
- PTPRJ (protein tyrosine phosphatase receptor type J)
- ZNF83 (zinc finger protein 83)
- ZZEF1 (zinc finger ZZ-type and EF-hand domain containing 1)
- ALDOA (aldolase, fructose-bisphosphate A)
- COPB2 (coat protein complex I subunit beta 2)
- EED (embryonic ectoderm development)
- PPIC (peptidylprolyl isomerase C)
- ELK4 (ETS transcription factor ELK4)
- CPOX (coproporphyrinogen oxidase)
- ZSCAN12 (zinc finger and SCAN domain containing 12)
- CHST3 (carbohydrate sulfotransferase 3)
- ADK (adenosine kinase)
- IDH2 (isocitrate dehydrogenase (NADP(+)) 2)
- GAB2 (GRB2 associated binding protein 2)
- ZFAND5 (zinc finger AN1-type containing 5)
- APOA1 (apolipoprotein A1)
- ZNF821 (zinc finger protein 821)
- ZYX (zyxin)
- B4GALT7 (beta-1,4-galactosyltransferase 7)
- PXN (paxillin)
- IQCH (IQ motif containing H)
- DLG1 (discs large MAGUK scaffold protein 1)
- ARAP2 (ArfGAP with RhoGAP domain, ankyrin repeat and PH domain 2)
- ITGA2B (integrin subunit alpha 2b)
- RECK (reversion inducing cysteine rich protein with kazal motifs)
- PPID (peptidylprolyl isomerase D)
